# MASP2

Organism: Homo sapiens
Source: Harmonizome dataset LINCS L1000 CMAP CRISPR Knockout Consensus Signatures
Set type: gene perturbation
Association: gene-gene associations by differential expression of gene A following perturbation of gene B
Measurement: gene expression by L1000 assay

mannan-binding lectin serine peptidase 2. The Ra-reactive factor (RARF) is a complement-dependent bactericidal factor that binds to the Ra and R2 polysaccharides expressed by certain enterobacteria. Alternate splicing of this gene results in two transcript variants encoding two RARF components that are involved in the mannan-binding lectin pathway of complement activation. The longer isoform is cleaved into two chains which form a heterodimer linked by a disulfide bond. The encoded proteins are members of the trypsin family of peptidases. [provided by RefSeq, Jul 2008] (NCBI Entrez Gene Database, 10747)

Increased expression (250):
CA2, COG7, CRABP2, SPRED2, ZDHHC6, DENND1B, CPE, XPO7, RGCC, FHL1, MXI1, NREP, HOPX, LOX, FBN1, RFTN1, YIPF5, RTN2, FABP4, CITED2, CXCL14, PTGER4, PDAP1, EXOC5, POSTN,
PDHX, PAK1, TOX, GNAI1, FRY, FSD1, LCP1, MYL9, HPGD, GNA13, SRSF1, MT1E, TIMP3, SLC38A1, HLA-F, KRT17, MREG, MYBPC1, AP1S1, TENT5A, TLK2, SDC2, CDCA4, LY96, ADGRL2,
HACD3, MBOAT7, FLT1, CALD1, CORO1A, CA4, PEG3, OSMR, TMEM230, SLC39A6, TAGLN, ABLIM1, RASGRP1, PRMT1, FABP7, BCL11A, ZNF652, CD164, RNFT1, PDZD2, CLDN8, PEG10, AZGP1, GASK1B, TGFBR2,
AURKB, ZNF91, FZD6, KCTD12, MRPS28, PHACTR2, ZNF665, ENPP2, TAF9B, NPR3, ID3, ATG5, PRNP, SHB, GYPC, ITPR1, NEK7, PAPSS2, MEIS2, ALOX5AP, SNRPD2, CPVL, ANOS1, GPC3, NDUFS4,
FMO2, CXCL9, DHRS2, DLST, PTHLH, ACTA2, ADAM12, SCAMP1, GALNT6, BCL6, ANGPT1, RAB1A, BST2, ZNF43, RSL1D1, CTNND1, PLCB1, PLA2G4A, AHCYL1, NMD3, SSBP2, HIP1, HLA-C, COL8A1, GTF2I,
DLG1, SLC7A11, BSG, PEA15, SPINK2, RNF125, ABHD17B, CXCL13, CCL14, BBOX1, NR2F1, IFIT1, PRSS12, HLA-B, CDS1, DERL1, RAD23B, ATAD2, HLA-G, CDH3, FKBP10, ZMYND11, TCF7L2, PAFAH1B1, TMEM45A,
ARHGAP44, BAX, EML4, TAGLN2, KCTD20, RPL26, MAB21L1, BEX3, ZNF430, TANK, NUDT21, MMP2, SPRY2, CXCL12, SPRY1, CA11, XRCC4, LIMA1, MED21, CREB1, ZKSCAN1, MCL1, AIM2, CTSE, SMCO4,
CDK14, LMAN1, IFI16, IMPA2, S100A8, HACD1, ELL2, GATC, COXFA4L2, SMPDL3A, RGS5, ADH1B, SLC1A3, C7, CEP43, MARCKS, CRK, GRAMD2B, ARMCX1, TFDP1, LIG4, RMND1, NPIPB3, C1QA, PLEKHO1,
HIPK3, ZNF277, CAPZB, ANTXR1, BCAT1, RPL10, SCARB2, RASA4, CAPRIN1, B3GALNT1, R3HCC1L, ASAP1, NHERF1, EDIL3, VAMP5, TPM4, SIRPA, LRP2, YIPF6, MLLT10, HAPLN1, GDE1, TENT4A, NPM1, A2M,
CA3, TNNT1, GFRA1, CALCRL, IL36G, PPID, DNMT3A, SELENOT, RPRD1A, OAZ1, MED6, MAP3K2, CITED1, LRP12, RGS13, MARCHF7, LYZ, ADAMTSL3, OSBPL1A, RBMS1, FADD, TMCC1, ZNF136, TYRP1, MBTPS2

Decreased expression (250):
LCN2 COCH ALDH1A1 PRAME CSGALNACT1 AGR2 CYP1B1 SYNGR3 CRIP1 PMEPA1 APOD RPS4Y1 PPP3CA TGFBI CRISPLD2 TPPP3 DEGS1 ACSM3 GAPDH ALDH1A3 TSPAN8 RARRES1 TGM2 FKBP11 CYTH1
CD9 STEAP1 FAM171A1 NPY PCDH9 LGR5 ELF3 FXYD2 FADS1 PLAAT3 CRISP3 TMX4 PRKCA EIF5B ALDH3A1 UCHL1 PYGB EPHX1 CD320 ARHGAP6 RRS1 CFTR PBLD CXCL1 DEFB1
TSPYL5 ALDH2 IGFBP1 PLEKHB1 IPO13 TCN1 NPC2 PLA1A KLRK1 STXBP2 MLF1 LAMC2 EPHB2 RAPSN CHEK2 LBH ACAT1 SPON2 ABCC4 FABP1 AMACR FAM111A LACTB2 GALC UPK1B
PLEC MMP7 NNMT TAPBP HTATIP2 CYFIP2 HMGN3 DDAH1 ANXA1 CD8A HMGCS1 SLC3A1 METRN REG3A CR2 LIMS1 QPCT RAB13 ADAMTS1 MAF DPEP1 PTPRD ARSL GPX2 ELOVL5
MBD1 TGFBR3 NKX3-1 BPHL SLC26A2 GPX3 GPRC5A PHYH PTGDS PTP4A2 S100A11 ATP6V0E2 SERPINB6 VPS13C ZCCHC24 GLDC RAI2 AFF1 TMEM231 CYBA NTS CLU CXCL5 ITGAV MYO6
PFKM IGFBP6 FOXJ1 SECISBP2L YBX3 IL1R1 INSL4 GMPR LEF1 OGDHL ITPK1 TNFAIP2 FGL1 THOC2 PTCH1 ECI2 ALDH3B1 GLB1L2 PLIN2 OLFM4 ICA1 CRAT COL9A3 DKK1 TFF3
RDH11 SOX9 COL18A1 RCL1 HBZ CNP RRAGA DNAJC6 RTN1 AXL CCNF RRAGD STT3A QDPR IFT25 HSPA1A TMPRSS2 BBLN SPOCK1 PTGES PNKP FA2H PRKCZ REG1B TST
KIF13B TWF1 RGS2 MMD SQLE RNF43 SEMA5A LTBP2 GDF15 SAT1 P4HTM CUEDC1 BSCL2 PHLDB1 PLTP MLPH TM7SF2 TM4SF4 PDGFA AQP3 SQSTM1 PRSS3 ACP3 TCF15 LRRFIP1
TXNRD2 PEX6 KLK3 GCAT SYBU CHKB MAL COMP S100A10 HP POLG2 PCCA CFH KLK2 TBCD PENK PLCB3 SERPINB9 SLC25A14 MELK DEFA6 MARCKSL1 GLUD1 HSPA2 TMEM158
RELB PPM1H ZDHHC14 PIK3IP1 HAVCR1 NPEPL1 PIEZO1 LRRC23 RUBCNL JPT2 ADGRG2 REG1A QPRT SYNE1 MSH6 APOL1 JCHAIN AMD1 CHRDL1 CFAP45 LAMC1 RALB ABL1 IFI6 NVL

Link: https://ncbi.nlm.nih.gov/gene/10747
